CPC017 MCF7 24H-t 98475-10.0
Homo sapiens, Enrichr library LINCS L1000 Chem Pert

Set type: genes differentially expressed after treatment with a drug or compound
Resource: https://clue.io/

Up-regulated or higher (64):
AASS, ABL1, ACAA2, ADCY2, ADH5, ALDH4A1, ANGEL2, AOX1, APOE, ARHGAP12, ARHGAP28, ARHGDIA, ARID4B, ASRGL1, ASS1, ATN1, BHLHE40, C2CD5, CA12, CACNG5, CACYBP, CCL18, CCR9, CDC20, CDH3,
CEP104, CEP68, CHRDL1, CLCNKB, CLPX, CLU, CRISP1, CYB5B, DLEC1, DTL, EI24, ETV2, FRS2, GHR, GMNN, GNA11, GOLGA2, H2BC8, IFT122, KAT7, KHDRBS3, LMF2, LSM14A, MAPKAP1, MARS1,
MAU2, MSH6, NAXD, NOTCH1, NPHP4, PPP2R5D, PROS1, PRY, PTK2B, RRP1B, SEC23A, XPNPEP3, ZNF821, ZNF83

Down-regulated or lower (17):
AGGF1, ANO10, ATP8B4, BLK, BTD, CADM4, CNOT4, DAXX, DNAJC1, FERMT2, FKBP4, GFI1B, GUCY1A2, HMGCS1, NOP14-AS1, TFDP1, TWF2
